CRCGN012_HEPG2_24H:D16
Homo sapiens, Harmonizome dataset Carcinogenome Chemical Perturbation Carcinogenicity Signatures

phenol 4.85 um perturbation at 24 h in HEPG2 (Carcinogenome)

Set type: small molecule perturbation
Association: gene-small molecule perturbation associations by differential expression of gene following small molecule perturbation
Measurement: gene expression by L1000 assay

Increased expression (25):
- PRR15L (proline rich 15 like)
- CLPX (caseinolytic mitochondrial matrix peptidase chaperone subunit X)
- GPER1 (G protein-coupled estrogen receptor 1)
- STIMATE (STIM activating enhancer)
- PNKP (polynucleotide kinase 3'-phosphatase)
- DYNLT3 (dynein light chain Tctex-type 3)
- UBQLN2 (ubiquilin 2)
- NMU (neuromedin U)
- TIAM1 (TIAM Rac1 associated GEF 1)
- LOC122526780 (uncharacterized LOC122526780)
- CASP2 (caspase 2)
- LCN2 (lipocalin 2)
- SMARCD2 (SWI/SNF related BAF chromatin remodeling complex subunit D2)
- RAB11FIP2 (RAB11 family interacting protein 2)
- GRWD1 (glutamate rich WD repeat containing 1)
- TIMM9 (translocase of inner mitochondrial membrane 9)
- GNAI1 (G protein subunit alpha i1)
- CYCS (cytochrome c, somatic)
- EPHA3 (EPH receptor A3)
- FSD1 (fibronectin type III and SPRY domain containing 1)
- DIPK1A (divergent protein kinase domain 1A)
- CGRRF1 (cell growth regulator with ring finger domain 1)
- BCHE (butyrylcholinesterase)
- AP4M1 (adaptor related protein complex 4 subunit mu 1)
- SRC (SRC proto-oncogene, non-receptor tyrosine kinase)

Decreased expression (24):
TRIB3 LDHD MAP7 SLC7A5 SLC5A6 PLK1 PCNA CDKN1B ST6GALNAC2 GOLT1B IARS2 MTA1 CHMP4B MAPK13 MVP TLE1 TWF2 TARBP1 SNX11 RAI14 EGF CCNB2 BPHL TLN1
